CD276
Homo sapiens, Harmonizome dataset LINCS L1000 CMAP CRISPR Knockout Consensus Signatures

CD276 molecule. The protein encoded by this gene belongs to the immunoglobulin superfamily, and thought to participate in the regulation of T-cell-mediated immune response. Studies show that while the transcript of this gene is ubiquitously expressed in normal tissues and solid tumors, the protein is preferentially expressed only in tumor tissues. Additionally, it was observed that the 3' UTR of this transcript contains a target site for miR29 microRNA, and there is an inverse correlation between the expression of this protein and miR29 levels, suggesting regulation of expression of this gene product by miR29. Alternatively spliced transcript variants encoding different isoforms have been found for this gene. [provided by RefSeq, Sep 2011] (NCBI Entrez Gene Database, 80381)

Link: https://ncbi.nlm.nih.gov/gene/80381
Set type: gene perturbation
Association: gene-gene associations by differential expression of gene A following perturbation of gene B
Measurement: gene expression by L1000 assay

Increased expression (249):
SPRED2, MAGEA3, IFI27, S100P, SERPINA1, COG7, ALDH1A1, CX3CL1, RGCC, MAGEA12, FABP4, FGF13, CAV2, CXCL8, VWF, IRS2, SFRP1, TNFSF10, A2M, TENT5A, AZGP1, ASAP1, LGALS3BP, CD93, RBMS1,
EGR1, TGFBR2, HSP90AA1, MT1E, IL32, MYBPC1, COL15A1, CDH5, MTUS1, HSPA1A, AKR1C2, AKR1C3, XPO7, SPTBN1, PRNP, NOLC1, KLF4, MAGED2, RELB, FMO2, CAV1, TFF1, HSPD1, PDZD2, GPC3,
DDX21, TCIM, ASXL2, MAGEA4, SERPINA5, MGP, CXCL13, RGS5, TRIM22, MAGEA1, SPRY2, LAMA3, ABLIM1, ABCG2, ADAMTS5, ITGA6, RALB, ELL2, GOLGA8A, TCTA, NFKBIA, FHL1, EGR2, FGFR1, C3,
TNS1, MACF1, PROM1, ATF3, SERPINA3, GRAMD2B, APOLD1, EPCAM, HOMER1, SLC2A3, CCL20, EPB41L3, SELE, HBEGF, GSN, CDKN1A, MGLL, MT1X, OXTR, KLF6, SLC6A14, ACKR3, CPD, SASH1, AGPS,
ACTA2, HSP90AB1, BMP2, GAB2, PHLDA1, CES1, TBX3, TMEM135, LDB2, AKR1B10, ALB, STAT6, PLCB1, KRT18, PLVAP, C1S, ANXA1, SLC18A1, MT2A, IFI16, FLT1, MAFF, PFKP, CCN2, AKAP12,
PSCA, FIS1, NCALD, BAG3, CXCL5, ISG20, MSMB, COL4A2, RUNX1T1, SEC14L1, SAMD9, ROBO1, DEPP1, HSP90B1, HSPB8, MLXIP, MXI1, LASP1, TGM2, GBP2, RBM5, EMP1, COPA, YIPF6, PTGER4,
LAMB3, ENPP2, SRSF1, ARL14, TIE1, JAK1, SPRR3, IL6ST, GNA13, CHGB, TRIM29, ERAP2, KLF9, MVP, ADGRL4, CASK, PLPP3, MT1G, NRN1, ADH1B, MYOF, LAMC2, TRAF3IP2, ITIH5, PPFIA1,
PRKCH, CLIP1, ARHGEF3, TJP2, SLC39A6, BCAT1, RRAD, MX1, MED1, NTRK2, DCLRE1C, SAMD4A, KPNB1, HMBOX1, OGN, IFI44L, CANX, IL1R2, PTHLH, ANGPT2, PER2, INSR, WASF2, TNFRSF10B, P4HA2,
TARBP1, ATP6V1C1, KRT17, AKR1C1, ADAM10, BHLHE41, IL6, TICAM1, CEACAM1, FXYD3, TNFAIP3, SLC39A14, NMD3, ID1, MSX1, MYO1B, RNFT1, NUCLEOLIN, MARF1, OSBPL1A, EDN3, USP9X, EGFL6, MT1HL1, AIM2,
MX2, MT1H, ETS2, TAF1D, ITM2A, FZD6, PRAME, RNASET2, ZC3H7A, PDK4, NR4A3, WSB2, MT1M, FCGBP, CYP26B1, PCMTD2, SOX4, DMD, NEFH, MAP1LC3B, TM4SF1, PTPRN2, BACH2, SYT1

Decreased expression (247):
METRN HS2ST1 DEGS1 FST NVL HMGCS1 RAPSN TMEM158 JCHAIN CA12 NRGN TPSAB1 PCP4 NMU MSMO1 HTRA1 BPHL PPA2 MAP7 COMP LDOC1 GJA1 FADS1 CST6 PRKACB
IPO13 STXBP2 LAMP5 ALDH3A2 RNF167 VCAM1 GGCT CYP51A1 TM7SF2 CRYM NUSAP1 P4HA1 SMYD3 CENPU AKR7A3 COMMD8 FCGR2B ACAT2 NINJ2 ZBTB18 HBD ZFP36L1 LOXL1 SPTSSA LSM2
ZNF329 POLR2L TXNDC9 CRIP2 TECR SSX2IP PDLIM3 LCN2 TMSB15A PSPH AKR7A2 ALOX5 PPP1R3C ITGA2B MCUB EREG INHBA APOC1 TSPAN12 ANO3 RPA3 DACH1 PF4 SC5D VTCN1
FDPS TNNT1 TRAPPC3 MPC2 HMGN4 FXYD2 RNASE6 NSMF DHCR24 RAMP1 TGFB1 ITGB3BP BGN TUBA1A GNG10 LRRC15 FAM162A SSBP2 TUBA4A PRODH GSTM3 TMEM14B IGFBP2 GLO1 HLA-DQB2
SAMSN1 GPR88 COXFA4 SLC1A1 ENC1 S100A2 RNF5 CAMP VPREB3 DDAH1 MAD2L1 LST1 CILP AIF1 DCXR POLE2 SLC3A1 ITGA8 LSM5 CRLF1 RPS4Y1 SDC1 ARPC4 SQLE PTK2B
PLAAT4 MLF1 FTH1 INSIG1 PECR GAS1 BAD H1-2 MIOS CYP1B1 RNASE2 TDP2 NDUFB6 TMEM165 NSL1 IDH2 SPON2 KCNS3 CD9 PHTF2 RGS4 MICAL2 RNF43 SLC37A4 CDC7
RWDD1 DHCR7 FSD1 P3H2 HSDL2 THY1 MEIS2 EAF2 SPCS3 PTMS CLDN3 CD52 IGFBP1 BBLN SGMS1 MS4A1 RBX1 SREBF2 EVI2A SH3BGRL NPM3 KYAT3 BCHE CBX3 AKR1B1
SRD5A1 ENAH PDCD4 PTPA IDI1 H2AZ1 CST4 CCNB2 AMIGO2 SRP9 BET1 NEDD4 ALDH4A1 F12 CDCA4 SELENOF PDGFRA ZCCHC10 CCDC47 FCER1A CTSD BTBD2 BIRC5 APIP XAB2
SNRPG CDK1 LBR CNIH4 DDN SERPINE2 DIPK1A CD84 ZNF606 KDELR2 AMACR PIMREG LPAR1 PMP22 LTBP1 ACTR3 KRT10 SIKE1 COL10A1 MACROD1 HADHA PLA2G12A TBC1D9 SFN TEX30
EFHC2 GALNT1 PTGS2 RAD23B CAPZA2 GCHFR ADAM9 TRAPPC6A THOC6 EEF1E1 CHKB RLIG1 HPF1 SCGB1D2 FASTKD3 TOB1 RTN3 HAUS3 CYBB BNIP3 TMEM106B MRPS10
